Organism: Homo sapiens
Source: PTMsigDB
Category: sites that change under a drug in P100 assays

Proteins with sites that go up (57):
- SEC61B (SEC61 translocon subunit beta): S17 up
- IBTK (inhibitor of Bruton tyrosine kinase): S1045 up
- SUGP1 (SURP and G-patch domain containing 1): S485 up
- PPP1R14A (protein phosphatase 1 regulatory inhibitor subunit 14A): S128 up
- YWHAE (tyrosine 3-monooxygenase/tryptophan 5-monooxygenase activation protein epsilon): S210 up
- CAP1 (cyclase associated actin cytoskeleton regulatory protein 1): S308 up
- RPL23A (ribosomal protein L23a): T42 up
- DST (dystonin): S1382 up
- PRP4K (pre-mRNA processing factor kinase PRP4K): Y849 up
- EMD (emerin): S171 up
- AFAP1L1 (actin filament associated protein 1 like 1): S745 up
- EIF4G1 (eukaryotic translation initiation factor 4 gamma 1): S1187 up
- KLC4 (kinesin light chain 4): S554 up
- BCLAF3 (BCLAF1 and THRAP3 family member 3): S15 up
- CPD (carboxypeptidase D): T1370 up
- RAP1GAP (RAP1 GTPase activating protein): S484 up
- KHDRBS1 (KH RNA binding domain containing, signal transduction associated 1): S20 up
- PCM1 (pericentriolar material 1): S159 up
- SF3B1 (splicing factor 3b subunit 1): T223 up
- LARP1 (La ribonucleoprotein 1, translational regulator): S554 up
- CDK17 (cyclin dependent kinase 17): S180 up
- SUFU (SUFU negative regulator of hedgehog signaling): S481 up
- TASOR (transcription activation suppressor): T921 up
- PLEC (plectin): S4382 up
- ZFC3H1 (zinc finger C3H1-type containing): S949 up
- MISP (mitotic spindle positioning): S394 up
- TP53BP1 (tumor protein p53 binding protein 1): S500 up; S525 up
- TOP2A (DNA topoisomerase II alpha): S4 up
- C9orf78 (chromosome 9 open reading frame 78): T253 up
- ARHGAP35 (Rho GTPase activating protein 35): S1179 up
- TOP2B (DNA topoisomerase II beta): S1581 up; S1552 up
- SREK1 (splicing regulatory glutamic acid and lysine rich protein 1): T363 up
- MTFR1L (mitochondrial fission regulator 1 like): S238 up
- GEMIN7 (gem nuclear organelle associated protein 7): T3 up
- LMNA (lamin A/C): S277 up; T3 up
- MLLT1 (MLLT1 super elongation complex subunit): S475 up
- IQGAP3 (IQ motif containing GTPase activating protein 3): S1424 up
- DPYSL2 (dihydropyrimidinase like 2): T509 up
- SLC20A2 (solute carrier family 20 member 2): S324 up
- ZZEF1 (zinc finger ZZ-type and EF-hand domain containing 1): S1540 up
- TBC1D15 (TBC1 domain family member 15): S205 up
- SENP1 (SUMO specific peptidase 1): S157 up
- PRAG1 (PEAK1 related, kinase-activating pseudokinase 1): S285 up
- EIF4ENIF1 (eukaryotic translation initiation factor 4E nuclear import factor 1): S587 up
- RPS3 (ribosomal protein S3): T220 up
- NUMA1 (nuclear mitotic apparatus protein 1): S1225 up
- PTGES3 (prostaglandin E synthase 3): S113 up
- NPM1 (nucleophosmin 1): S242 up
- IRS1 (insulin receptor substrate 1): S1101 up
- NOLC1 (nucleolar and coiled-body phosphoprotein 1): S698 up
- LIN54 (lin-54 DREAM MuvB core complex component): S310 up
- TLE1 (TLE family member 1, transcriptional corepressor): S286 up
- PIGK (phosphatidylinositol glycan anchor biosynthesis class K): S142 up
- KIAA0232 (KIAA0232): S1103 up
- ALS2 (alsin Rho guanine nucleotide exchange factor ALS2): S1335 up
- BAG3 (BAG cochaperone 3): S173 up
- TFPT (TCF3 fusion partner): S249 up

Proteins with sites that go down (56):
- LMNB1 (lamin B1): S393 down
- ITGB4 (integrin subunit beta 4): S1457 down; S1069 down
- PAK4 (p21 (RAC1) activated kinase 4): S181 down
- CLASP2 (cytoplasmic linker associated protein 2): S596 down
- RGS3 (regulator of G protein signaling 3): S992 down
- RGPD3 (RANBP2 like and GRIP domain containing 3): T800 down
- SH3GL1 (SH3 domain containing GRB2 like 1, endophilin A2): S288 down
- PUM1 (pumilio RNA binding family member 1): S209 down
- TAOK1 (TAO kinase 1): S965 down
- CCDC86 (coiled-coil domain containing 86): S47 down
- PKM (pyruvate kinase M1/2): S37 down
- CBX8 (chromobox 8): S311 down
- GMIP (GEM interacting protein): S243 down
- KLC2 (kinesin light chain 2): S610 down
- FRMD4A (FERM domain containing 4A): S604 down
- TC2N (tandem C2 domains, nuclear): S168 down
- VASP (vasodilator stimulated phosphoprotein): S239 down
- VRK2 (VRK serine/threonine kinase 2): T336 down
- IGF2R (insulin like growth factor 2 receptor): S2409 down
- SH3BP1 (SH3 domain binding protein 1): S262 down
- DSTN (destrin, actin depolymerizing factor): S3 down
- MAP7 (microtubule associated protein 7): S202 down
- PRRC2A (proline rich coiled-coil 2A): S808 down
- GFPT1 (glutamine--fructose-6-phosphate transaminase 1): S261 down
- RPTOR (regulatory associated protein of MTOR complex 1): S722 down
- PLEKHA2 (pleckstrin homology domain containing A2): S184 down
- NUP153 (nucleoporin 153): T699 down
- RERE (arginine-glutamic acid dipeptide repeats): S1266 down
- CFL1 (cofilin 1): S3 down
- RSBN1 (round spermatid basic protein 1): S81 down
- YTHDC1 (YTH N6-methyladenosine RNA binding protein C1): S424 down
- HNRNPM (heterogeneous nuclear ribonucleoprotein M): S575 down
- SUV39H2 (SUV39H2 histone lysine methyltransferase): S388 down
- MACF1 (microtubule actin crosslinking factor 1): S1367 down
- MACC1 (MET transcriptional regulator MACC1): S74 down
- MTA1 (metastasis associated 1): T564 down
- SRRM2 (serine/arginine repetitive matrix 2): S876 down
- TCF20 (transcription factor 20): S1335 down
- AKAP12 (A-kinase anchoring protein 12): S598 down
- STIM1 (stromal interaction molecule 1): S618 down
- DNTTIP1 (deoxynucleotidyltransferase terminal interacting protein 1): S161 down
- ITGB5 (integrin subunit beta 5): S770 down
- HDGFL2 (HDGF like 2): S652 down
- MKI67 (marker of proliferation Ki-67): S357 down; T1503 down
- SRSF11 (serine and arginine rich splicing factor 11): S449 down
- RAB11FIP1 (RAB11 family interacting protein 1): S435 down
- ANP32A (acidic nuclear phosphoprotein 32 family member A): S17 down
- LRRFIP1 (LRR binding FLII interacting protein 1): S120 down
- USF1 (upstream transcription factor 1): S186 down
- PHLDB1 (pleckstrin homology like domain family B member 1): S419 down
- AHNAK2 (AHNAK nucleoprotein 2): S593 down
- TERF2 (telomeric repeat binding factor 2): S365 down
- PRICKLE2 (prickle planar cell polarity protein 2): S695 down
- NOP2 (NOP2 nucleolar protein): S67 down
- SRRM1 (serine and arginine repetitive matrix 1): S626 down
- REXO4 (RNA exonuclease 4): S15 down

Signature: NILOTINIB
